fetal alcohol spectrum disorder DOID-0050696 mouse GSE34305 sample 525
Mus musculus, Enrichr library Disease Perturbations from GEO

Study: GSE34305
Set type: genes differentially expressed in disease samples or models against controls
Resource: http://www.ncbi.nlm.nih.gov/geo/

Up-regulated or higher (345):
Or5b24, Olfr197, Cyp2d40, Vmn1r73, Lrrc18, Or4k39, Mir467d, Or5d16, Phf11a, Pramel50, Or5p50, Trpd52l3, Klk1b9, Speer3, Ampd1, Or5p5, Or2t48, Mrps12, Lce1c, Ppbp, Il1bos, Or4f62, H2-DMb2, Or4c113, Vmn1r36,
Gm8050, Or13a1, Wtip, Gm3558, Usp17ld, Or8g55, Btbd35f2, Ppic, Or6c217, Mir98, Vmn1r48, Or6c212, Or2t43, AY761184, Or8c9, Gm13043, Or2t46, Sp110, Vmn2r71, Or4c101, Or8g33, Mup1, Vmn1r-ps79, GMCL1L, Gm10670,
Ccr7, Vmn1r165, Bsph1, Or2aj5, Mup7, H2bc3, Ly6g6c, Hs3st2, 6030498E09Rik, Defb47, Or1e34, Vmn1r72, Or11g24, Krtap4-9, Sprr1b, Vmn1r232, BC049692, Or10ab5, Selenok-ps1, Or6c201, Tmem45a, Arc, Defa37, Vmn1r195, Or5p70,
Or52b3, Myl3, Or11h4, Or52h9, Or5c1, Or6c1, Or9i2, Or4d10b, Vmn2r116, Or9a7, LOC100505143, Prl, Mrgpra3, Rhox6, Or5p61, Zfp600, C87977, Or5p6, Or52d1, Btc, Vmn1r157, Or1o3, Or11h23, Gm5478, Gm4567,
Or6c6, Krtap31-2, Or5b120, Gm5891, Smco3, Or8b57, Or4s2b, Trim34a, Defb13, Smr2, Vmn1r193, Or1e32, Zfp998, Svs3b, Or13a25, BC100530, Or10g1, Gm11149, Or8g34, Or9s18, Clec4b1, Cga, Vmn1r223, Or5b119, Mir141,
Hamp2, Tnnc1, Or10ak14, Mir153, Taar7d, Or1p1, G530011O06Rik, Scgb1b2, Krt33a, Arhgef12, Ear1, Tas2r118, Ddias, Vmn1r212, Btbd35f5, Ormdl3, Cyp4a31, Or5p72, Or1e16, Speer1m, Or51a10, Or4k45, Or2y1, F830115B05Rik, Colec10,
Defa35, Gm4553, Vmn1r196, Or9e1, Trav19, Or2ab1, Cd200r2, Or2d2b, Gh, Defb30, Or4f7, Mir669b, Or2y1f, Pramel55, Or10ak8, Ndufs4, Opn3, Or4k37, Lhb, Or7d9, Or2y14, Pth2r, Krtap19-9b, Frk, 5330432E05Rik,
LOC100045026, Or12d12, Mup2, Or8g2b, Pomc, Vxn, H2-M9, Or1e1c, Pou1f1, Vmn2r54, Or51a43, Ear10, Lce1i, Atp6-ps, Taar7e, Vmn1r183, Egr2, Defa-ps1, Defa38, Vmn1r20, Or4c10b, Dcaf12l2, Tas2r114, Slc37a3, Mettl23,
Vmn1r86, 1700091H14Rik, Mup20, Sult3a1, Ceacam15, Plin4, Hsd3b6, Or8k18, Gm10375, Or10z1, Or1o4, Ssxb5, Gm7609, Gm8479, Mup4, Ecm1, Xlr4c, BB287469, Mir467b, Vmn1r152, Or12k8, Cyp3a25, Npas4, Btbd35f12, Vmn1r202,
Ubl5b, Lce1f, Sp140l2, Or5w15, Pramel57, Rdh7, Mir122, Krtap9-22, Or5b106, Or1ad8, Gm10413, Or2ag13, Or4k40, Ang6, Or4a74, Mup6, Vmn1r204, Mir205, Eif1a, Or10ak11, Vpreb1a, Sprr1a, Mcpt2, Gm4297, Vmn1r132,
4930474M22Rik, Eif4a3l1, Vmn1r93, Gm2237, Sbpl, Hba-a1, G530012D18Rik, Csprs, Mrgprx2, Fshb, Or1j4, Vmn1r50, Igkv8-19, Vmn1r114, Or5p59, Tas2r105, Vmn1r111, Ssxb9, Ccl11, Aimp2, Vmn1r44, Scgb2b2, B230354O11Rik, Or5b99, LOC100038422,
Zbtb8a, Mir16-2, Or10ag54, Krtap13-1, Or5w20, Rbmy, Or8g30, Vmn1r158, Defa3, Upk2, LOC171588, Igkv9-120, Or8g51, LOC100048884, Ear12, Tspyl5, Mir369, Pspn, Or5w22, Or5p69, Ear6, Or9s15, Adam34l, Defa25, Gm5589,
Vmn2r-ps11, H4c8, 1700049E17Rik1, Mir195a, 4930449I24Rik, Ces2b, 4930466F19Rik, Scgb2b20, Speer4d, Or2t1, 5031410I06Rik, Nppb, Defb34, Chrm5, Tas2r129, Or6z7, Or52w1, Or2ag19, Or5g9, Or2y16, Gm5627, Or7g32, Or4p23, Ly6g5b, Pramel39-ps,
Svs3a, Itpka, Or51a6, Krtap5-2, Or5m11b, Vmn1r149, Vmn1r139, Slc10a2, Krtap6-7, Or52a33, Spopfm2, Spin2j, Sfi1, Or10al5, Or9a4, Or2y12, Serpinb3b, Wfdc11, Or2ag1, Fimp1

Down-regulated or lower (255):
Or8k1, Gm4787, 9330155M09Rik, Tmtc2, Or8d1, Utp25, Ccdc174, Tmem198b, Dnajc1, 6230400D17Rik, Zfp619, Pde5a, Elp4, Coa8, Sufu, Hif1an, Zfp931, Snora75, S100a5, Myl1, Naf1, AY512949, Th, Acta1, Or8k30,
Oard1, Try10, Exph5, Anp32-ps, Tbc1d2b, Cd46, 9530091C08Rik, Pnet-ps, Or4c106, Echdc1, Tmprss9, Or4c127, Cpa6, AI987944, Cntn6, Ptgr3, Dhrs11, Ramacl, Clgn, B130006D01Rik, Mir138-2, Tek, Or5d47, Rasa2, Dbp,
Lars1, 4632427E13Rik, Tmem208, Pdrg1, Ints13, Spaca6, Glra1, 1700048O20Rik, Zfp418, Doc2g, Mir380, Mmp24, Psg16, B4galt4, Ndnf, 1700031F05Rik, Nhsl1, Or4x13, 9430021M05Rik, Lrrcc1, Barhl2, Or5k1b, A630072M18Rik, Or5b116, Zfp667,
Gm13629, Meis1, Ss18, Mtfr1, Cd63, Iglon5, Ptpn23, Pax6, Zfp109, Zfp229, Msh2, 4933416I08Rik, Plxnb3, Pign, Frmd7, Zbtb25, Usp1, Pde3b, Plbd2, Ehd4, Mir543, Adat1, Tbce, Plag1, Dusp11,
Mphosph9, Snora3, Mir27b, Ntsr1, Snhg16, Fam107b, Med11, Zup1, Map3k1, Catsperz, Thap2, Zbtb47, Ctla2b, Epgn, Prpf38b, Mbd6, Zfy2, Rpgr, Mapk12, Or2a57, Mga, Kif26b, F830001A07Rik, Zbtb3, Cyp27a1,
Tsen15, Rap2c, Bhlhe40, Fam184a, Hmgcll1, Or5g26, Cmbl, Rhebl1, Or5t15, Rsl1, Zfp799, Aatf, Gm8615, Brwd3, Ldoc1, Kcnk10, Pla2g4e, Grm4, Slc35a3, Mir340, Garem2, Or6c206, Ebf1, Selenoo, Mir697,
Il16, 4930447C04Rik, Pcp2, Ifit1, Ppfia4, Or4c108, Tmem229b, Ncapd3, Kif13a, Pcdhb16, Gabra6, Frmd3, Odf2, Mir494, Nudt22, Hsdl1, Prps1l3, 4930579K19Rik, Adamts18, Prkd3, Lipo1, Zfp521, Tll1, Foxred2, Thumpd3,
Trh, Ap1s2, Nedd4, Myt1, Mcm7, Cbln3, Khnyn, 2310067E19Rik, Ak2, Hcrtr2, Snord37, Prr5l, Ret, Slc6a5, Tspan4, Syde1, Sh3pxd2b, Edem1, Dao, Fahd1, En2, Pla2g10, Trim62, 4931406H21Rik, Smco4,
Zfp334, Fat2, Rttn, Spp1, Dynlt2b, Farsa, Adamts10, Vmn1r189, Wdr20, Mir323, Zfp949, Dact1, Neurod1, Taf7, Nfkb1, Nudt11, Gm14403, Zfp157, Cmtr2, Gm10551, Mir376b, Gm16498, Nabp1, Crtam, Sestd1,
Klk1b5, Cnpy1, Atp11c, Vmn2r9, Ccl25, Taf5, Zcchc10, H2-M10.5, Stimate, Ncln, Ccdc137, Atg12, Zic1, Zfp953, Nek4, Zfpm2, Myo16, Swt1, Lgr5, Snord53, Cd59a, Klhl4, Slc7a5, Stat1, Ppp1r17,
Rad17, 7120432I05Rik, Lrrc28, Cstf3, St18
